Gene list: CRCGN017_MCF10A.TP53.M_24H:K08
Species: Homo sapiens
Database: Harmonizome dataset Carcinogenome Chemical Perturbation Carcinogenicity Signatures
Description: trichostatin-a 3.33 um perturbation at 24 h in MCF10A.TP53.M (Carcinogenome)
Set type: small molecule perturbation
Association: gene-small molecule perturbation associations by differential expression of gene following small molecule perturbation
Measurement: gene expression by L1000 assay

Increased expression (1000):
RAP1GAP, PLA2G15, WFS1, GAA, ALDOC, ST3GAL5, FOXO4, LGMN, MCOLN1, BNIP3L, PHKG2, FGFR4, RMC1, DNM1, H2BC21, TIMP2, RTF2, TEX2, DYRK3, RNASE7, WDR19, TBC1D10C, PTPN1, CASP9, ANO10,
GABARAPL2, COMP, SNAP29, HMOX1, SERPINE1, NUCB2, INSIG1, KCTD5, FIG4, SKIC2, FOS, TMEM50A, RAB3A, CLBA1, CLEC16A, DFFA, CDKN1C, TM7SF2, SENP2, GMCL1, NOSIP, YIPF1, VPS8, SLC25A44, PRAF2,
APBB3, GNG7, OCEL1, RBKS, ASB6, NFS1, CDK5, TESK2, LCMT1, MYL9, CALCOCO1, IGFBP3, APLP1, HDAC5, FDXR, KLHL21, CDPF1, NIT1, ID2, MAST3, SSBP2, IGF2R, MOSPD3, TUBB4A, GDI1,
SPATA2L, DHX16, CYB5R5, AAMDC, GOLGA7, GCC1, WDTC1, SDF2, GET1, ATG2A, RAB4B, DNAJB1, TRIM62, MAOB, SPSB3, PPFIA3, CADM1, CEP131, RING1, CCDC28A, COG4, HECTD3, KLHL26, NXPH4, FCHO1,
FAM117A, USP20, CDK5RAP3, CATSPER2, ASMTL, GRN, WIPI1, ALAS1, FYN, SQSTM1, LIN37, CYB5R1, MALT1, MACO1, ATG4B, EGR1, IZUMO4, IFT81, VAT1, PDE6D, YJU2B, AGBL5, TKTL1, TTLL1, CTSA,
LDHC, SMPD1, DDX24, LZTR1, TUBB2B, IDUA, INHA, HSD3B2, CYB5R3, H2AC6, PI4KA, ROGDI, PLD3, ACTR5, WASHC5, NME7, RNF114, ADGRL1, GALNS, LRPAP1, EFHC1, PWWP3A, ABCF3, ENAH, HSD17B8,
SNIP1, SYF2, CBX7, PEPD, SLC25A20, RBBP5, SETD3, CLTCL1, ZNF394, INTS11, SLC25A4, STAT3, GSTM3, IFT20, NIPSNAP1, KIF3B, DKKL1, MARCHF2, ABCG1, SDC3, DCUN1D2, CSRNP2, ALDH4A1, ADRA2C, CACNA2D2,
WDR7, MSH5, TOR1B, COL11A1, ZNF331, ARHGEF18, SNTA1, ATP6V1E1, CALU, IFT88, TMEM59L, HADHB, CANT1, GAL3ST4, KLHDC10, STX5, ACAA1, VPS11, STIMATE, SERPINI1, RRAGC, PBXIP1, IFI6, HSPA1B, SLC22A17,
ACAD10, GTF2B, OSBPL9, BAHD1, KIAA0319L, PALM, NOCT, PDZD7, GADD45B, APBB1, NPC1, POLG2, RRAGD, FBXO2, H1-2, PEG10, RNF103, TCFL5, SMYD3, KCTD17, HDAC3, WHR1, FAM8A1, AKR7A2, MAPK8IP2,
GARRE1, GNAI2, MTOR, PCBP3, ABCA7, ZCWPW1, SPAG4, INSR, UBE4A, YBX2, GNAZ, GCDH, CYP17A1, UAP1L1, CHKA, ATF3, MAN2B1, EXTL2, TPST1, RUBCN, FUCA1, PGPEP1, BSDC1, TECPR2, CCNA1,
MRNIP, CIB2, CERK, MTMR14, FKBP14, MEGF8, CEMIP2, KIAA0040, NME5, STAT1, CHMP1B, ASAP3, RENBP, STXBP1, CDK11A, ESS2, PSENEN, RAB26, COG2, PAIP2B, NECAP2, SIK2, UNC5B, ABHD6, TMEM53,
SERPINA5, TMEM127, INPP5K, PPP2R5B, MMP24OS, ALDH6A1, CUTA, SGSM3, GNS, CSPP1, DOK7, TBPL1, ACSBG2, TRIM45, OSBPL2, SNAP23, WDR45B, CDK19, GOLGB1, DGAT1, ALKBH1, LPCAT3, ZCCHC24, RAB6B, MLF1,
PLEKHO2, BICRA, VIPAS39, CHGA, SALL2, ABCD3, RAD17, DXO, ZNF778, RNF122, EFNA3, DLX2, P3H1, KDM5A, MAPRE3, ARL8B, MAPK3, GALT, RASA4, GAGE8, DNAJB2, OGFOD2, PMP22, ZNF79, PHC1,
RUNX3, STX12, SLC38A12, NPTXR, RPS6KC1, RASL11B, STX7, CKB, HABP4, HBA1, AKR1A1, AKR7A3, MAP3K3, MYLK, GCC2, TSNAXIP1, ATP4A, PRAMEF12, SYP, ODF2, CCS, METRN, IFT52, SAP25, JARID2,
GPC1, TTLL3, DNMT3A, CNPY4, BBS9, KPTN, LAMC3, NDUFB5, NPL, CYP21A2, VASH1, TLE6, THEMIS2, CEP104, CRELD1, RPS6KA2, SMARCA1, PFKFB2, TSHZ2, PHF20L1, LMTK1, CCDC92, ARSA, GSTM4, DZANK1,
DDX27, ZCCHC14, SDK2, ABHD8, HLTF, CARMIL1, BBLN, KIFAP3, SMIM29, SCPEP1, NFKBIL1, KDM6B, CRBN, KATNB1, PLPP6, UFD1, SLC8B1, BEST1, TSPY2, WFDC1, POLD4, ATP6V1D, PLA2G6, EIF2D, SRP14,
DIABLO, CEBPA, CSDC2, ZBTB40, TBC1D17, MAP1LC3B, GPR137B, NPHP4, SEMA3A, CRYZL1, NGFR, EPB41L2, SREBF1, ZNF277, MPPED1, ZNF304, TUFT1, DNAAF11, DHRS2, ETNK2, ABCD1, PCMT1, COX7A2L, KLK1, CHGB,
HSPA1A, NDOR1, ANTXR1, UBXN7, CRK, RASGRP2, CD3E, MBD1, SLC35E2B, ZBTB48, STX1A, NSFL1C, CST8, PFKFB3, CTSF, NDRG3, CTIF, GCAT, VCY1B, GLT8D2, HMGCL, WIPI2, CTR9, DHCR7, MMP1,
SLC2A6, NAB2, CETN1, ACAD8, PIK3R4, NALF1, PCDH17, ISYNA1, IRF2BP1, PRAME, PSPN, SMARCD3, SUSD4, MMUT, CIRBP, SCARB1, UBN1, VPS16, BNIP3, GNA12, COLQ, CLCN6, TPST2, MAGEB2, NRDC,
RTN2, JUND, RASAL1, DHX40, YPEL5, MFSD1, TMEM59, ZNRF4, OTUB2, TLR5, SERINC1, DNAH3, CLCN7, UCMA, PIGT, KCTD13, OSBP, ALX3, IFT27, PPP1R2, YPEL1, KATNA1, PACS2, CPT2, RAB11FIP1,
DGCR2, SURF1, MFN1, ATOSB, TSC2, PRKAR2B, PGAP6, ETV5, PPP6R1, OXT, DDTL, WDR47, CMTR1, MICALL2, TRAPPC14, PPP4C, DHX57, ITM2C, HINFP, AGER, DNAL4, PIK3R3, CST2, PSMD2, RNF5,
KCNH2, SYNDIG1, EPHX1, MICU1, AMHR2, WHRN, LIN7B, CALCOCO2, DMPK, VSIG2, SAP130, DBH, CACNA1H, ARHGAP4, MFAP1, SLC31A2, PDK2, PLA2G2D, HPCAL4, STX2, RER1, TP53BP1, COMMD9, NAA11, PMM1,
ANAPC2, KLHL24, TFRC, APOA4, CCDC87, NXF2B, PCYOX1L, ZNF224, SLC7A9, ASCL3, NHERF1, MYLIP, LOC124900388, SDHA, XYLT1, SUGCT, NAGK, BPGM, TNFSF9, KIF5C, IRGQ, RGS16, SEPHS2, UBTD1, PSMD4,
GM2A, TSPYL2, CEP72, ELAVL3, TUSC2, TAF1C, PRSS53, TTC3, DOK1, RTN3, LMF1, LZTFL1, MAPK8IP1, TMEM184B, ZC2HC1A, OBP2A, YIPF3, ZNF14, FECH, FDFT1, FAT1, EPPK1, IRF7, IL11, SIN3B,
PLCG2, PTPRN, LSG1, SNAI1, VAV1, SLC36A1, HSD17B1, ICAM5, SS18L1, HTR6, ZDHHC14, OTUD3, KYAT1, GSTA1, NQO2, MMD, LMBR1L, POLR2J3, LRRC36, LILRB5, TMEM132A, SHC2, PAOX, AP1B1, ZNF212,
BUD31, DMAP1, DHRS1, MKS1, OSER1, SH3GLB2, PSEN2, QARS1, FRAT1, NPC1L1, KIAA0513, VWA5A, ATP7B, MCCC1, GNA11, HIP1R, PHF1, BCAS4, ADCYAP1, ABCB9, CDIPT, SLC9A5, FARP2, TEX14, NFKBIE,
COL1A1, ACTL7B, ELOB, KIAA0930, GRAP2, COL9A1, CLCN2, REEP2, SYNGR1, TRIM36, ZNF660-ZNF197, BIN3, NDRG4, VAMP1, FBXO42, TYW1, SIRT2, ZER1, KIF3A, TRIB2, SLC9A3, ATG101, IER3, MOCS1, FAM50A,
CCDC57, SGCE, TTBK2, SH3GL3, ZKSCAN1, CCDC25, SHARPIN, LTA4H, AQP2, PLXNB3, SPINK2, ZNF76, RNFT2, TCTN1, PRKCZ, GNL1, TNRC6B, NGB, DNAJC12, PHF7, GSTA3, APPL2, ERI3, PNPLA3, SARAF,
WRAP73, SEMA4F, RNF25, CRISPLD2, UBE2L6, CCDC9, WIPF2, CHST12, ATP6V0B, PIERCE1, DNAJC4, ACOT13, MMP24-AS1-EDEM2, SLC4A3, XAB2, OPLAH, MC4R, FOSB, CD163L1, ALAD, SHCBP1L, G6PC2, EFHD1, SYN1, DLX4,
SH2D3C, PPT1, NAIP, NXF3, TMEM45A, FNDC11, HRH3, SLC7A7, MARK4, CYP11B2, PNPLA2, CEP250, MARCHF3, WDR26, GDF11, MC1R, LRCH4, MAPRE2, TUT1, ABCA1, ZKSCAN4, ANKS1A, MADD, SLC26A6, TTLL7,
PREPL, PCSK1N, SSPN, AGO1, TENM3, RRAS, NR4A1, PRR36, SLC5A2, BCKDHA, SLC17A5, YIPF5, SOX4, FGF6, ISG15, CD101, ROM1, TSPAN15, PRAMEF13, PINK1, ZKSCAN5, CLDN9, MRAS, TRAFD1, TRPM8,
ABCC10, TSC1, PZP, PRSS23, COLGALT2, TRIB1, SLC6A8, ZSCAN32, DALRD3, APH1B, RRAGA, COL8A2, SSTR3, PRSS50, RAB3B, GDAP1, KRT3, SLC25A17, ZNF280A, PLPPR2, PKIG, SLC67A1, ZNF696, SPATA6, MAP9,
SNAPC2, BSCL2, FSD1, OLFM1, ELMO2, CHMP5, CYP11B1, MAP4K2, N4BP3, STUB1, MXI1, CEBPE, BMP3, ZBTB22, DAAM2, AKAP3, AKAP4, PTPRT, EFR3B, TPCN1, MED8, RELB, NTRK1, AMN, TMEM41B,
ATG13, ARFIP2, CACFD1, TLR7, S100PBP, ADAP2, EGFL7, GNB5, CEND1, PPME1, TMUB2, NME3, ZNRD2, CRNKL1, LMCD1, CAND2, SSR3, NUP93, OBSL1, UNC13A, PEX16, LSM14B, DCAF13, SAMD14, TMPRSS5,
HCFC1R1, FFAR1, PDCD6, BCORL1, HPS5, WASF1, RABL3, DGKD, HBP1, RNF34, ADRA2B, KRT12, ST8SIA5, RABGEF1, ZDHHC11B, ARL3, C4A, CBX4, FAM90A1, ING4, ZFYVE26, BTN3A1, FXYD7, CST4, ARPIN-AP3S2,
PPT2, DLGAP4, RGN, PIK3C3, VKORC1, KCNS3, C4BPA, NKAIN1, ZMAT5, PRX, SEZ6L2, ACOT8, SLC31A1, TRIM24, KLHDC4, ZFAND3, PPP6R2, SOCS4, BMPR2, TCP11, LIG4, ZNF446, ATP1B2, SH3BP5, PCDHGA9,
CRELD2, HSFX2, SRCAP, CCDC30, TMCO6, FKBPL, EXOC3, BPHL, PHOX2A, CTNNBIP1, L1CAM, CSF3R, MAN2B2, FYB1, RFPL3, MKNK1, DYRK1B, CDK5RAP1, PTTG1IP, PACC1, SPSB1, PANK2, PSG7, ARVCF, KCNJ5,
GRK5, NR4A3, POM121, ZNF671, KCNK3, BET1L, POP5, CNNM4, PNMA8A, CDKL3, SPG11, OGDHL, GSDMB, CELF3, NUDT2, ACD, PHF20, PLAAT3, PRR14, KATNIP, SYNPO, TCEAL2, CCNL2, TOLLIP, TK2,
KHDRBS2, SIPA1, CRYGB, ERCC2, GNGT2, BICDL1, PKD1, CCNH, KLK14, MFGE8, TRIM52, DDR2, SLC34A1, CYP11A1, SEC22B, ABCA2, SPTBN5, HEBP1, SERTAD3, CRX, TMPRSS15, AOAH, ZIM2, TOP3B, CNTN2,
VPS39, SNED1, GFOD1, HYOU1, KCNIP2, ZNF548, ZNF444, ACTL8, DCTN1, MARCKSL1, TAF4B, CIRSR, MXD4, PRSS21, SECISBP2, KLHL27, TLN2, NR5A1, CLPTM1, PSMD13, FAH, PLCD1, SELENBP1, TMEM50B, SLC25A1

Decreased expression (1000):
DDIT4, C1QBP, FOXM1, KRT14, KIF4A, CDC20, KIF11, UBE2C, FABP5, MSN, CCNB2, ADI1, MYC, PCBD1, CCNA2, DCK, CDK1, PLK1, MAD2L1, ELOVL6, PSMB8, ASPM, CDC25B, SLC35F2, SUV39H1,
DLGAP5, TTK, DCTD, HMGB2, TOP2A, KIF20A, HMMR, BIRC5, CCNB1, ZWINT, STAP2, SQOR, MICALL1, CKS1B, KIF14, KEAP1, TMEM109, FXN, PRC1, ANP32B, CEP55, AURKA, LPGAT1, CHEK1, DERA,
HJURP, INPP1, SMAGP, CDCA3, DEPDC1, DEK, NUSAP1, IRAK1, POLE2, HOXA10, CENPA, MELK, S100A6, ASCC3, TIMM9, SORBS3, INPP4B, NDC80, PGM1, ACOT9, RACGAP1, LMNB1, TEX10, MRPL12, TM9SF3,
SPC25, MRPL15, BLCAP, MKI67, BASP1, DNAJC9, RAB25, NCAPH, VBP1, SPAG7, KIF15, MSRA, ATF5, HSPB1, CDCA8, KIF23, MORC3, H2AZ1, TRIP13, PMF1-BGLAP, AURKB, RAN, ANXA1, YEATS4, NEIL3,
MGST2, SYPL1, PBK, TPX2, PGAM4, HSPD1, HMGB1, HNRNPAB, NUP85, IGFBP7, PSMC6, SESN1, CHEK2, TLCD3A, ERCC6L, NSMAF, FGFBP1, TP53, NETO2, FANCI, SHCBP1, FBXO5, PUS1, TACC3, GAR1,
LBR, ABCE1, MCM9, FASN, PPRC1, SNRPE, PHF2, NFKB1, CDK4, NRIP1, NFKBIA, XPO1, ARHGDIB, RFX7, TMPO, NMI, SCRN1, PIMREG, FHL2, MAK16, TSEN2, CTPS2, HSPE1, POLA2, SMC4,
ANXA7, HNRNPA2B1, EFHD2, RBMX, HOXA5, ALDH3A1, MCM5, ENOPH1, NIT2, STAT6, ACOD1, BORA, CENPN, STMN1, CCDC86, PSMB6, NAT10, CDKN3, ARHGEF5, ADH5, RRM2, EXOSC8, PTTG1, BMAL2, KRT6A,
PRDX4, NME1, VDAC1, PPP3CC, SENP6, CTAGE8, WDR43, SYNE2, SNRPG, SYNCRIP, MBNL1, SREK1, PPP1R14B, MANEA, UQCR10, TMEM267, HNRNPM, PTPN20, IARS1, MRPL58, HOXA10-HOXA9, RAD23B, SUCLG2, NEK2, DBF4,
NOP16, MRPS7, DSG2, ACOT2, KRT5, METTL1, MCM3, GSTO1, PSRC1, CLN6, NUP54, TROAP, COL17A1, MRPL23, BARD1, KIF18A, DHRS7, MRPL3, MPZL2, GPR87, ANP32E, PFN1, YAF2, POGK, DDX39A,
SINHCAF, SRSF2, SPRR1A, CDCA4, PPP4R1, BAZ1A, DKC1, FOSL1, SLC25A2, CCNC, DTYMK, MRPL9, IGFBP6, KIF18B, SIAH2, CTSL, SPRY2, FERMT1, PSMA4, ITGAE, PTPN3, MRPL24, IMP4, PLK4, TUBB6,
CKS2, SLC39A1, YKT6, MLLT11, HOXA7, MZT2B, TIPIN, SNRPA, RAD51AP1, PTPN9, GINS2, TCERG1, AIMP1, DCAF17, FEN1, FBXL4, BID, EIF5, HNRNPA3, PUF60, STAG2, TMSB4X, IFITM3, HSPA8, SPRR1B,
ANXA3, TIMM13, MAP4K4, TSPAN4, BANF1, SNRPA1, GINS1, AIMP2, ECT2, HDAC2, METTL4, CLIP1, FLOT2, NOC3L, RAB33B, GOLT1B, PTMA, PLP2, MRPS16, SMPD4, SOAT2, CKAP2, PPARG, TNIP1, NDUFB2,
NCAPG2, SRSF3, NDUFAF4, KRT13, ANXA2, CTCF, MTHFD1, CYREN, HMGN1, CCT3, PSMA3, ESRP2, IFI16, HNRNPK, TSKU, PHF11, PYGL, ATIC, SRMS, SPDL1, VANGL1, UFC1, PTGES3, CDK2AP1, PUDP,
YARS2, POMK, RPIA, ERH, ISOC1, DAZAP1, GINS3, PARPBP, NCAPG, LOC124905557, LSM5, TACC2, CTDNEP1, RYR1, DARS1, MATR3, TRMT5, YWHAH, ARHGAP11A, TMX1, PCF11, CNOT9, MMP14, SLC35D2, GNL3,
IVL, EIF4E, CRTAP, OIP5, PCLAF, CDK7, RPP30, DCPS, HOXB9, GLOD4, CENPU, ZNF274, CUTC, SPINK5, CENPM, HMGB3, PDSS1, HDGFL3, H2AX, CBR3, TP53I3, PSMD14, CSE1L, CASP3, HNRNPH3,
F8A2, PLOD3, MCRS1, MYBL2, PSMG1, NME2, PPP2R2A, SET, VRK1, GMFB, HERC6, S100A2, COA3, RBM14-RBM4, PARP2, CCDC59, ELAC2, GTPBP6, MIS18A, MDFIC, SKA1, ARPP19, SEPHS1, IL1A, CCT4,
IFIT5, PLEK2, PFAS, GPSM2, JADE2, SH2D4A, ZMYND11, INAVA, REV1, SMYD2, EOGT, TIMM23, CBLL1, RBL1, NOL8, UPP1, IRX4, REEP5, GUF1, TIMCC, RRAS2, SP3, WDR74, SLC35B1, VRK2,
HNRNPF, TWF1, SRP9, PRPF38B, UBA3, HLF, ST20-MTHFS, UCHL5, LRP10, BAG3, ERAP2, EPCAM, AK6, TRMT11, STX17, COQ2, LAD1, IFRD2, PTBP1, CAPN2, GJB5, BCAP29, BUB1, HMGN2, MST1R,
IL4R, LYPLA1, PERP, ANXA8L1, DECR1, SLTM, LSM6, FAM216A, GTSE1, CTPS1, TSPAN6, UBE2D3, KANK1, ZZZ3, MRPL11, ECPAS, WEE1, MCM7, NOP14, BCHE, POLE3, SMNDC1, CAPN15, SMYD5, RPN1,
AHSA1, MAP3K6, PUM3, PALB2, MZT2A, HNRNPD, TGFBR2, RCN1, PTBP3, ADGRA3, CDT1, PSMA1, DNMT1, IRF2, CSTA, NUCKS1, OXCT1, S100A10, AKR1D1, PROCR, PKP3, ARMCX5, RPRD2, NPM3, DNM1L,
PLSCR1, CUL5, MCMBP, GABPA, UCK2, KRT15, TDP1, LRRC41, DCLRE1A, CNDP2, ESRP1, ZCCHC10, APOBEC3A_B, GPR171, TTC19, KCTD9, RIOX2, ANAPC1, CENPF, MAPK1IP1L, REEP4, GALNT12, FIRRM, RMI1, ZNF282,
CRYBG1, PAICS, CCT6A, IFITM2, TK1, CMPK1, CDK6, PRCC, ATAD2B, ZBTB38, TMSB15C, CNIH1, SF3B3, ALCAM, UBE2E1, TAF15, MRPS35, IDE, VOPP1, THOC7, CDC42SE1, TOP2B, KLF5, UTP20, HNRNPDL,
MYO5C, ADAMTS3, MBIP, TLK1, SPAG5, TMOD3, BUB3, PTGES, NCKAP1, CNBP, PUS7L, CENPE, RAB27A, FCER1A, CAPZA1, MCM10, ST14, SERPINH1, USP1, DPP3, HOXA11, CYCS, BRIX1, DTL, AKAP8,
LANCL2, TMPRSS11E, MTPAP, CNIH4, HINT1, ASF1B, IBTK, LY6D, BATF, AQP3, CTDSP1, COL4A2, LAMB3, FASTKD2, SMC5, ZKSCAN2, COX10, TXNDC9, NSD2, ZNF207, C2CD5, METTL9, WAPL, IL1RN, LOC128966597,
NNT, RBM10, NUDT15, HPRT1, WDR82, GTPBP8, MARCHF7, SRSF7, ANK3, BCLAF1, NIP7, APOBEC3C, PDGFA, RFC3, TMA16, COL4A1, MRPL19, DNAJC15, MCM6, CTSG, TPBG, TPM3, ARL6IP1, BMPR1A, CUL1,
IPO7, HOXA1, SEPTIN9, NAE1, CD320, TJP2, MYOF, TVP23B, S100A11, PA2G4, CTSC, SNRPF, SPRR3, APOLD1, EMG1, CMAS, CALML5, BNC1, POLR3E, STATH, UGT2B10, REXO2, DNA2, TNNI2, GJB3,
PTER, RCC1, DDX54, MYH2, CCL19, MAT2B, ARAP2, WDR12, HMGN4, COL4A6, GPN1, CRCT1, NDUFC1, AVEN, VWF, USP3, ENG, CCT7, MCTS1, CHD9, CPSF6, DSG3, SPTLC1, DUT, GEMIN4,
TOMM6, ZFX, LRFN4, ELOF1, MTMR2, ETS2, TRIM22, GTF3C3, HAS2, TMEM33, TRA2B, PHACTR2, ERAL1, PDS5A, RAI1, KRT16, CCDC88C, ANP32A, LSM2, ARHGDIA, ADCY7, APPL1, NT5E, HIPK3, CSK,
LTBR, DPH2, ADCY8, ANAPC10, POLK, SLK, TEAD4, MGMT, NUDT1, CMTM6, APOL6, WSB2, RAD54B, TSPAN14, RXYLT1, FBXW4, DDX56, GADD45GIP1, CLPX, RBX1, TCHH, SLC27A3, GGH, MMADHC, PRMT5,
FHIP2B, PRMT1, PMS1, GRID1, RBM7, SPCS3, HSPH1, DNAJC5, ZFAND1, MMRN1, NUP205, ADORA2B, NCOR1, PTK6, LAMC1, DIMT1, TNIP2, CBFB, FIS1, FXYD5, C1GALT1C1, GBE1, DHFR, RBMS1, TAF1D,
XIAP, GABPB1, SLC25A32, NME4, HOXA2, URGCP, UBQLN2, MTHFD2L, TUBGCP4, FNBP4, RAPGEFL1, TNKS2, NOL11, MYH6, MSL2, ST6GALNAC2, KIFC1, SPPL2A, AP2B1, ZDHHC24, HAUS7, CLCA2, CASD1, FPGS, FOXE1,
DNAJB14, ERO1A, FBXO7, ACTR2, DSN1, ERLIN1, SLC27A2, ELOVL1, TRIP6, FABP4, CD58, LSM3, PPP3R1, SFXN1, ZWILCH, IL18, TMED3, RBM39, LIPG, THUMPD2, MACROH2A2, NDC1, COX6A2, CCT8, STYK1,
TFDP1, TMEM243, AHNAK, STK26, LAMB1, CCNF, CSRP3, PROSER1, ADNP, DDX28, CDC123, FAM149A, NUP42, AHR, PCNA, RPL36AL, PAGR1, SLURP1, PPP1R8, REV3L, GTF3A, TMEM43, PIR, FUT3, RAB5A,
TLR3, IGFBP4, CEBPG, DONSON, CDC73, DIAPH1, MYF6, PLXNA2, CEBPD, MRPL46, PAXIP1, RFWD3, RAD51, SLC3A2, SNX5, HCLS1, PCBP1, ECHDC1, TUBGCP3, PDLIM2, BZW1, ALG5, ARTN, WTAP, ANXA11,
MRPL35, GRWD1, CA3, PPA2, ZNF33B, USP12, GEMIN2, TBC1D2, MPRIP, FZD6, HNRNPA1, LOXL1, UMPS, UQCRFS1, KRT6B, ATAD2, RAB38, TRDN, TFAM, KPNA2, HNRNPR, KCNK1, ATP5MC3, LRIG1, TYMS,
TASOR, RPAP3, HEATR3, PSMG2, MED28, CDX1, GART, NHP2, BCS1L, TNFAIP8, PTPN13, SNUPN, HOXB7, PUS7, NUP62, PRKCH, WDHD1, MYOT, MAGOHB, ACSL6, SLC7A1, YWHAZ, CCNB1IP1, NR3C1, ZBTB35,
KLF2, RBMS2, RNPEP, AP5M1, SELENOT, BATF3, VAMP8, WDR1, TRAF1, KPNA3, MAP2K4, SFRP1, TRAF4, CDC25C, CYP7A1, NUP37, DSG1, BRCA1, GFUS, NPR2, CBX5, UGGT1, PSMD8, AEN, GCFC2,
SLC25A46, EIF6, RAB27B, ARPC1B, MTO1, EPHA2, OGFRL1, JMJD1C, RECQL, FASTKD1, HMGA2, SLC25A40, MRPL42, CBX3, DSC3, TGFBI, IPO4, POLR3D, TMBIM1, KPNA4, SLC43A3, ELF4, ZC3H4, UBA2, S100P,
ACTR3, SSB, COX7B, CDC42, VPREB1, NIBAN1, TMPRSS4, GNG10, SVIL, ERBB2, NR2F6, TUBB4B, NMU, MINDY1, SNX10, CAND1, HOXB2, FAM111A, GNA15, APH1A, PRKAA1, CCDC91, ACTN1, KARS1, PRPS2,
SULT1E1, MOGAT1, RHCG, UBE2K, CAAP1, SERPINB2, RRM1, HADH, KRT7, CPNE3, SMC1A, RRN3, HAUS4, LSM7, PON2, PPP2R5E, SEC61B, MRPL39, HDDC2, SLC2A4RG, PYROXD1, PSTPIP2, PMEPA1, SRP72, PLBD1
